Gene list: A549 JNJ-7706621 10UM 24H
Species: Homo sapiens
Database: Enrichr library Sciplex Drug Perturbation Signatures 2025
Set type: genes differentially expressed after treatment with a drug or compound
Resource: https://jaspar.elixir.no/

Up-regulated or higher (500):
ABCC2, ACOD1, ACTN1, ACTN4, ACTR2, ACYP2, ADAM17, ADGRE5, AFTPH, AHCTF1, AKR1B1, AKR1B10, AKR1C3, ALDH3A1, ANKRD17, ANKS1B, ANO6, ANXA1, ANXA2, APP, AREG, ARHGAP18, ARL4C, ARMC9, ASAP2,
ASPH, ASXL2, ATAD5, ATG5, ATP1B1, ATP2A2, ATP2B1, ATP5F1A, ATXN7L1, AUP1, AURKA, AXL, AZIN1, B4GALT4, BABAM2, BDP1, BFAR, BICD1, BRCA2, BRI3BP, BSG, BTG1, BUB3, BUD23, CALR,
CAND1, CANT1, CANX, CAVIN1, CBR1, CBX5, CCDC138, CCDC14, CCDC18, CCND1, CCNT1, CCT5, CD109, CD151, CD44, CD55, CDIN1, CDK12, CDK6, CEMIP2, CENPF, CENPN, CEP128, CEP192, CEP55,
CERS6, CHD4, CLDN1, CLPTM1, CLSPN, CLTA, CLU, CNNM1, CNOT1, CNOT10, COASY, COL5A2, COLGALT1, COX5A, COX8A, CPEB2, CPEB4, CPNE4, CPNE8, CREM, CRIM1, CRTAP, CSE1L, CSGALNACT1, CSTF3,
CTCF, CUEDC1, CUTA, CXCL5, CYB5D2, CYP20A1, DBF4B, DCAF7, DCBLD2, DDX52, DDX56, DEPDC1B, DHTKD1, DLGAP4, DNA2, DNAJC22, DNAJC3, DNM1, DNM3, DNTTIP2, DOCK5, DPEP2, DPY19L1, DPY19L2, DROSHA,
DST, DSTN, EEF2, EFTUD2, EIF2B2, EIF3H, EIF5B, EMP3, ENAH, ENSA, EPDR1, EPRS1, ERC2, ERCC3, EREG, ERRFI1, ESF1, ETFA, EVPL, EZR, FAM81A, FANCC, FAT1, FAU, FBXL5,
FGFR1, FHIT, FHL2, FOSL1, FOXK2, FTO, GALNT14, GALNT15, GALNT6, GCC2, GCN1, GCNT3, GDI2, GEN1, GGNBP2, GJD3, GLS2, GNS, GOLGB1, GPC1, GPHN, GPR135, GPRC5A, GRAMD1B, GRINA,
GTF3C2, HACD3, HEATR5B, HECTD1, HELLS, HJURP, HMGCS1, HNRNPF, HNRNPUL1, HSD17B12, HSP90AA1, HSP90AB1, HSPA4, HSPG2, HSPH1, HUWE1, IFRD1, IGF2BP1, IKBIP, IMMP2L, INPP4B, IP6K1, IPO11, IPO7, IQCB1,
IRAK1, IRS2, ITGA2, ITGA6, ITGB1, ITGB5, ITPR2, ITSN2, JAZF1, KANK1, KATNA1, KCNK6, KDM4C, KEAP1, KIAA1549, KIAA1671, KIF18B, KIF1C, KIF23, KIF2A, KIF2C, KIF5B, KITLG, KLHL28, KMT2C,
KPNA2, KPNA6, KRT18, KRT8, KRT86, L2HGDH, LAMB1, LANCL2, LASP1, LDHB, LDLR, LHFPL2, LIMD1, LIN9, LITAF, LMF2, LMNA, LONP2, LOXL2, LPAR1, LPP, LRIF1, LUC7L3, LYN, MACF1,
MAD1L1, MALT1, MAP1B, MAP3K14, MAP3K8, MAP7, MAPK6, MARCHF6, MASTL, MBOAT7, MDH2, MDM2, METTL8, MIB1, MINDY2, MLF1, MORC4, MORF4L2, MTHFD1, MYH14, MYO18A, MYOF, NDST1, NDUFAB1, NEBL,
NECTIN2, NEDD9, NEIL3, NHS, NHSL1, NIN, NINL, NME1, NPLOC4, NQO1, NR6A1, NRCAM, NRIP1, NUCKS1, NUFIP2, NUMA1, NUP98, NUSAP1, OLA1, OSBPL1A, OSGIN2, P3H4, P4HA2, PA2G4, PABPC1,
PAPOLA, PARPBP, PBK, PBX3, PCBD2, PCCB, PDE4B, PDIA6, PDLIM1, PDPR, PDZD8, PFN1, PHB2, PHF14, PHKB, PKM, PKN1, PLCXD3, PLD3, PLS3, PNPT1, POLE, POLR2A, POLR2L, POM121C,
PON3, PPARA, PPIA, PPIB, PPM1G, PPP1R10, PPRC1, PRC1, PRELID2, PRKAA1, PRKAR2A, PRKRA, PRNP, PROCR, PRR11, PRRC2C, PSMA1, PSMA7, PSMD1, PSMD14, PTPRJ, PUM3, PYGB, QSER1, RAB10,
RAB11FIP3, RABEPK, RACK1, RAD51B, RBM26, RCC1, RDH11, RESF1, REV3L, RHEB, RHPN2, RILPL1, RIN2, ROBO2, RPL14, RPL27, RPL37, RPL37A, RPLP1, RPS23, RPS27L, RPS6, RPS8, RPS9, RRM1,
RSL1D1, RYK, S100A10, S100A4, S100A6, S1PR3, SCARB2, SCCPDH, SDC1, SEC31A, SELENOI, SEMA3C, SERPINB1, SERPINE1, SET, SFPQ, SGCD, SINHCAF, SIPA1L3, SLC20A1, SLC25A2, SLC2A6, SLC39A14, SLC3A2, SLC41A2,
SLC4A2, SLC7A11, SLC7A5, SLC7A6, SLIT3, SLK, SLTM, SMAD3, SMARCA5, SMC1A, SNRPD2, SNTB2, SOS2, SOX9, SPTAN1, SPTBN1, SPTLC2, SRRM2, SSRP1, STAT1, STIL, STMN1, STN1, SUGP2, SUPT20H,
SURF4, SYMPK, SYT1, TANC2, TANGO6, TAX1BP1, TBCD, TFAP2A, TFRC, TGFB1, TGIF1, THBD, TM4SF4, TMBIM6, TMEM106B, TMEM184A, TMEM192, TMEM245, TMTC2, TMTC3, TMX1, TNFRSF10A, TNFRSF21, TOB2, TOMM20,
TOP1, TOP2A, TOR1AIP1, TOR1AIP2, TPM3, TPR, TRA2B, TRIM56, TRIM66, TRIML2, TRIP11, TSPAN4, TXLNA, TXN2, UBA52, UBASH3B, UBE2N, UBE2Z, UBR4, UGCG, UGDH, UGGT2, UPF2, UQCC1, USP36,
USP48, USP53, USP7, VASP, WAPL, WDR37, WDR62, WEE1, WSB1, WWOX, WWTR1, XPO1, XRCC5, YWHAB, YWHAG, ZBTB38, ZC3HAV1, ZCCHC7, ZFAND5, ZFC3H1, ZFP36L1, ZFR, ZMYND8, ZNF2, ZNF765

Down-regulated or lower (500):
CADM2, DGKG, COBL, RPS12, NF1, DAPK1, KIAA1958, FBXO17, LRRC28, ZMYM2, HS6ST1, ACTG1, XRN2, EDF1, RAB35, ANKIB1, TCF12, ARB2A, TTC21B, UBE2E1, ALMS1, ZNRF1, IQCJ-SCHIP1, UBL4A, SQSTM1,
ATXN2, DENND5B, SHANK2, PDSS2, MCU, ZNRF3, MYO10, PPP6R3, RNASE3, MBNL1, ATOSA, NUDCD3, IFT88, FN1, GOLGA4, PLPP1, GANAB, EHBP1, GPCPD1, KAT6A, SETD2, S100PBP, OPHN1, NDUFS4, RAPGEF1,
ADAMTS10, BCAS3, NSMCE2, MEIS2, TNPO3, FGG, KMT5B, LRP6, TNS3, EXT1, MUC5B, FGA, MYO9A, CA12, CTSD, PCDHB16, GLIS3, PHKA2, CSGALNACT2, ATM, TPD52, FOXK1, CYB5B, WAC, CABLES1,
ATG7, KYNU, SYNE2, RBM39, PHGDH, AUH, RBFOX3, TPM1, IGF2BP3, PARD3B, SMURF1, FARP1, SLC23A1, CNTNAP3B, FAM222B, GABRB3, IREB2, NBEA, TAOK1, KHSRP, IGF1R, FGD6, RPS14, EXOC4, CREB1,
TUSC3, RAP1B, CP, BMPR1B, NBEAL1, PLCB1, MORF4L1, SRGAP1, TUBB4B, MRTFA, EML4, GNAS, NEMF, CYRIB, PUM2, TSG101, FLNB, FOXN3, RNF115, CNKSR3, LGSN, LPGAT1, ACBD3, ABCC1, DENND4C,
TLK1, RNF213, PAPPA, GMDS, LAMC1, CEP112, PATJ, RSBN1L, CNNM2, RPH3AL, AUTS2, BAG6, PDE10A, TRAM1, NR5A2, MEIS3, AVL9, CDK19, MAML3, BAIAP2L1, RABEP1, NEO1, FRMD3, TEAD1, ERC1,
RNF19A, CLSTN1, PARD3, PAFAH1B1, ZNF33A, ARID2, SLC12A2, UBR2, DLG1, FAM168A, MTCL1, PCSK6, PHF21A, MPZL1, SIK3, SREBF1, LSM14A, METTL16, ARRB1, CUX1, BASP1, THSD7A, WIPF1, MED13, LAMA5,
HDAC8, KIFC3, NCOA2, MUC5AC, FADS2, VGLL4, EIF4G3, RPS6KA3, TNKS, EPS15, MCM6, PIR, APLP2, IST1, RABAC1, ANP32A, CMIP, CNTN1, KDM6A, PDE3A, ZNF652, KDM5A, SERINC5, UBE2R2, RARRES1,
RPL5, TNFRSF1A, PRKCA, ETV6, SCMH1, PDE1C, FBXL20, ATP6V0A1, IMMT, TPCN1, OSBPL9, SNAP25, KMT2A, PTPN4, MAP4, RNF13, MYO1E, PRKCSH, LYPLA1, SH3D19, MFHAS1, XIAP, GSR, SUMF1, RSF1,
NCOA1, TP63, AFF1, EXOC6B, SMIM44, TTC7A, ZNF281, RBM23, LARGE1, TTC28, AK3, MTUS1, VEZT, IGFBP4, POTEF, SBF2, FOXP1, AQR, MAU2, SNX27, JMJD1C, FGB, BNIP3L, DMXL2, TRIO,
FLNA, SREBF2, SIN3A, ENOX2, USP25, SCAF8, MAP2K1, SON, MGLL, TPST1, WWP1, POLR1A, GNAI2, ATE1, LOC112694756, PTPN13, IQGAP2, FTL, ST6GAL2, NPEPPS, ABCC4, TFPI, EIF4A1, DIP2B, UBE2K,
ACSL3, TRPM7, IGFBP3, RABGAP1, USP24, KLF3, MLLT3, RASAL2, WDR73, SP3, FYCO1, MARK3, XRN1, UIMC1, ANK3, TANK, VPS51, PRKD2, OSBPL10, TLN1, PUM1, IQGAP1, ALDH1A1, EFNA5, MLLT10,
ZXDC, EVA1C, MAP4K3, EEF1D, CSTPP1, LTAP1, SFXN5, PSMF1, CDC27, VPS13B, TNRC6A, PRPF6, NR2C1, ESYT2, NFAT5, LANCL1, GOLM2, PLCB4, MEGF9, KMT2E, ADGRA3, EXOC6, ANKH, ZSWIM6, PM20D1,
UBR5, PRR14L, RNASE1, GSK3B, PDE4D, GOLGA2, AKR1A1, SPIDR, ZNF638, SMAD2, C5, ROCK1, PRKAG2, PPP2R3C, SPOP, PTPRG, ATRN, ZNF609, RFX2, ALDH3A2, TBC1D8, AKAP13, KDM3B, CTBP2, DNAJC7,
NSD2, DYNC1H1, PRPF40A, MDFIC, UBXN4, PPP1R21, FNDC3B, UBALD1, RAB2A, SRPK2, NCOR1, SRRM1, RRBP1, WDR27, NT5DC1, YWHAE, TAOK3, GLG1, NUP153, ATXN1, MSI2, DNAAF9, PCNX2, CDC42SE2, VIM,
AKT3, JADE1, MACROH2A1, ABCC3, NOTCH3, UBN1, NUMB, SYT17, CALD1, EPB41, MGAT5, KANSL1, FMNL2, ABL2, CCND3, GPATCH8, LIMCH1, SH3PXD2A, HIP1, SETD5, ABTB3, GART, ADNP, PACS1, SRFBP1,
NCOR2, THSD4, KDM2A, PDE8A, RAB3IP, SPPL2A, BPTF, ASH1L, TMCC1, ZNF367, CFH, ELF3, MED13L, PCCA, PCM1, EGLN1, FAF1, HORMAD1, LGALS3BP, SEPTIN9, PPP2R5E, ZBTB20, VTI1A, GPC6, UBAP1,
NR2F2, TALDO1, SND1, GPD2, COMMD10, PCMTD1, PNISR, CPLX2, KNOP1, PMEPA1, NTRK3, LRP10, LLGL2, TNRC6B, FBXW7, PTGR1, CD46, DSCAM, KRT7, MED29, ZFAND6, TRAPPC9, SLC22A3, MICU1, RAB7A,
RERE, BBX, VEGFB, ADCY9, KRT81, PIKFYVE, EEIG1, MBTD1, R3HDM2, UCK2, COG5, ABR, UBE2H, ARID1B, STRN3, TMEM267, HSP90B1, ZFAND3, PPP4R1, PPP4R3A, VPS54, PHLPP1, FAM107B, AGAP1, NRG1,
TMEM65, FBXO11, RAB1A, EVI5, UBR1, GRAMD1A, ARHGEF3, CAMK1D, LARP1, FBXW11, COBLL1, THRB, CCNY, MLEC, STK39, CAMKMT, SNRNP70, ORC3, BIRC6, ZBTB4, PIAS1, SLC36A4, ZMYM4, DARS1, KIF13A
